# Taurodeoxycholic-Acid

Organism: Homo sapiens
Source: Enrichr library LINCS L1000 Chem Pert Consensus Sigs
Set type: genes differentially expressed after treatment with a drug or compound
Resource: https://maayanlab.cloud/sigcom-lincs/#/Download

Up-regulated or higher (245):
ABAT, ABLIM1, ADAMTS1, AHNAK2, AKAP1, ALCAM, ALG8, ALOX15B, ALOX5, AMIGO2, AMMECR1, AP1S2, APMAP, AQP3, AR, ARMCX2, ARPC1A, ASCL1, ASPH, ASPN, ATF5, ATP2A3, ATP6V1D, AUTS2, BARD1,
BAZ1A, BBOX1, BCHE, BEX1, BNC2, BTG2, C2CD5, C5AR1, CALML3, CALML5, CCNA2, CCT2, CD14, CD302, CD36, CD93, CD99, CDC20, CDC25B, CDC45, CHL1, CLEC7A, CNN1, COA3, COG7,
COL1A2, COX17, CPA3, CPE, CRYAB, CSRP1, CSRP2, CTSC, CYP4B1, DAAM1, DAP, DCT, DEPP1, DHDDS, DHRS2, DLK1, DOCK4, DPYSL3, EFHC1, EIF6, EML1, EMP2, EPN2, EPS8, ERC1,
ESR1, ETNK1, FAM114A1, FGF13, FHL1, FILIP1L, FIS1, FLG, FOXA1, FST, FXYD3, FZD5, GATA3, GATM, GIMAP6, GINS1, GINS2, GNAS, GNG11, GPNMB, GPRC5B, GSTA4, GSTT1, GTF2H5, GUCY1A1,
HAT1, HERC6, HMGN2, HMGN3, HMMR, HNMT, HNRNPAB, HNRNPM, HOPX, HPGD, ID4, IFI44, IFI44L, IFIT1, IGFBP5, IL33, INHBB, INPP5A, IRF9, ISG15, ITGAV, JCHAIN, KAT2B, KCTD12, KIAA0753,
KIF4A, KRT1, KRT19, L1TD1, LGR4, LMCD1, LRIG1, LRRFIP1, LSM5, LUM, LXN, LYPD1, MAGEA12, MAGEA3, MAGEA6, MAT2A, MATN2, MB, MCM5, MDK, METTL5, MIS18A, MLPH, MREG, MX1,
MYH11, MYLK, NAT1, NAV2, NOTCH2NLA, NPIPB3, NRCAM, NRP1, OAS1, ODC1, PALMD, PCOLCE2, PCP4, PDCD6, PDZRN3, PEG10, PLK1, PLN, PLP1, PLS1, PMEL, POLE2, POLR2I, PPP1R14B, PPP2R1B,
PTGIS, PTP4A3, PTPRN2, PTTG1, QKI, QPCT, RAB21, RAD54B, RAI2, RBM47, RBP1, RBPMS, REG1A, REG3A, RGS5, RIN2, RNASE1, RTP4, SASH1, SCG5, SERHL2, SERPINB2, SGMS1, SKAP2, SLC16A4,
SLC27A3, SLC43A3, SMAD3, SMARCA1, SMC6, SMS, SOBP, SORBS1, SORL1, SPAG16, SPON1, ST6GALNAC2, STON1, SYNM, TACSTD2, TAX1BP3, THBD, TIMM8B, TLR4, TM4SF1, TMEM126B, TNS1, TPBG, TPSAB1, TPSB2,
TRAF3IP2, TRIP13, TRMT5, TSPAN8, TTC39A, TUBB2A, TUBB6, TXNDC9, TYRP1, UBE2C, UBR7, UCP2, USP18, XCL1, ZBTB10, ZBTB20, ZC2HC1A, ZC3HAV1, ZIC1, ZMIZ1

Down-regulated or lower (243):
ABCA2, ACSF2, ADAM12, ADCY1, ADCY9, ADGRL1, AIM2, AKR1B1, ARL6IP5, ARPC5L, ASRGL1, ASS1, AVPI1, BCL7A, BEX3, BGN, BPI, BSG, BTG3, CA2, CALR, CAMK2N1, CASP2, CAV1, CCNB1IP1,
CD47, CDC42EP3, CDK18, CDKN1C, CEMIP, CEPT1, CES2, CHAC1, CHPT1, CHST2, CLCN4, CLDND1, CNTNAP2, COL2A1, COL4A2, COL5A1, COL9A3, COMP, COX4I1, CTSD, CTSV, CXCL13, CXCL8, CYBRD1, CYP1A2,
CYP1B1, CYP26A1, CYTL1, DDIT3, DDX21, DEFA4, DEPTOR, DLST, DLX2, DNAJA3, DNAJB9, DNAJC6, DOHH, DSG3, DUSP9, EFEMP1, ELAVL3, EMILIN1, EML3, ENO2, ENPP2, EPYC, ETHE1, EXT1, F3,
FAM171A1, FBLN1, FBN2, FBXO2, FGF9, FKBP1B, FLNA, FOXC1, FSCN1, GALNT12, GAS6, GCNT1, GLTP, GNPTAB, GOLM1, GOT1, GPX4, GRINA, GSTP1, HACD1, HBD, HEATR1, HERPUD1, HIP1R, HLA-DOB,
HMOX1, HNRNPA0, HOMER3, HSD17B2, HSPA13, HSPA5, IFITM2, IGF2BP3, IGFBP2, IL2RG, IL32, INSIG1, IPO13, ISCU, ITGB4, ITPR3, JMJD6, KAZN, KCNK1, KCNN4, KDELR1, KLHL24, KLK6, KRT17, LMAN1,
LMO4, LOX, LPAR1, LTF, LY75, MAGEB2, MAPRE2, MAPT, MARCO, MAX, MBOAT7, MCOLN1, MED13L, MEX3D, MFGE8, MMP12, MMP9, NDRG1, NDRG2, NEFH, NEFM, NFAT5, NNMT, NPDC1, NPEPL1,
NRXN2, NSMF, OGDHL, OPHN1, OPN3, OPTN, OSBPL10, OSBPL3, OSMR, OXA1L, P2RX5, PACSIN3, PCSK6, PDE4B, PDGFRB, PDK2, PDP1, PENK, PFKFB3, PGAM1, PGGHG, PIEZO2, PIK3R1, PKM, PLCD1,
PLD3, POLE3, PPA1, PRDX2, PRG2, PRPF4, PRPH, PRRG1, PSAT1, PTGDS, PTK7, PTMS, PXMP2, RAB40B, RAD23B, RAPGEF5, RBKS, RELB, RFX5, RNASE3, RUNX3, S100A9, SCD, SCD5, SCPEP1,
SEL1L3, SELENOF, SERPINH1, SH3YL1, SHC1, SIK1, SLC16A1, SLC17A7, SLC1A1, SLC31A2, SLC6A15, SLC6A8, SOD2, SRGN, STMN2, STMN4, SUPV3L1, SVEP1, SYNDIG1, TAF15, TAP1, TCTN2, TEX10, TFEB, TGFB1,
TIMM17A, TNFAIP2, TNFRSF10B, TPM4, TPP1, TRAM1, TSPAN6, TSPO, TUBB4A, UGT8, VAMP1, VCAM1, VPS28, VSNL1, WASF1, WSB1, XPNPEP1, ZFP36L2
